# CPC014 VCAP 24H-BRD-K14681867-10.0

Organism: Homo sapiens
Source: Enrichr library LINCS L1000 Chem Pert
Set type: genes differentially expressed after treatment with a drug or compound
Resource: https://clue.io/

Up-regulated or higher (58):
- ACTL7A (actin like 7A)
- ADCY9 (adenylate cyclase 9)
- ADCYAP1 (adenylate cyclase activating polypeptide 1)
- AGRN (agrin)
- ALG12 (ALG12 alpha-1,6-mannosyltransferase)
- ANKRA2 (ankyrin repeat family A member 2)
- APIP (APAF1 interacting protein)
- ARHGEF3 (Rho guanine nucleotide exchange factor 3)
- ATP6V0E1 (ATPase H+ transporting V0 subunit e1)
- BIN3-IT1 (BIN3 intronic transcript 1)
- C2CD3 (C2 domain containing 3 centriole elongation regulator)
- CA5BP1 (carbonic anhydrase 5B pseudogene 1)
- CAPN10 (calpain 10)
- CASKIN2 (CASK interacting protein 2)
- CCR1 (C-C motif chemokine receptor 1)
- CDKN2A (cyclin dependent kinase inhibitor 2A)
- CDKN2D (cyclin dependent kinase inhibitor 2D)
- CEP68 (centrosomal protein 68)
- CFH (complement factor H)
- CLU (clusterin)
- DHX38 (DEAH-box helicase 38)
- DST (dystonin)
- DTNA (dystrobrevin alpha)
- ENSA (endosulfine alpha)
- ETAA1 (ETAA1 activator of ATR kinase)
- ETF1 (eukaryotic translation termination factor 1)
- ETV2 (ETS variant transcription factor 2)
- FGA (fibrinogen alpha chain)
- FSHB (follicle stimulating hormone subunit beta)
- GPER1 (G protein-coupled estrogen receptor 1)
- GTPBP8 (GTP binding protein 8)
- GYG2 (glycogenin 2)
- HAVCR1 (hepatitis A virus cellular receptor 1)
- HCCS (holocytochrome c synthase)
- HLF (HLF transcription factor, PAR bZIP family member)
- IFT81 (intraflagellar transport 81)
- IL15 (interleukin 15)
- IL6ST (interleukin 6 cytokine family signal transducer)
- JPT2 (Jupiter microtubule associated homolog 2)
- KNL1 (kinetochore scaffold 1)
- LMO4 (LIM domain only 4)
- MIA2 (MIA SH3 domain ER export factor 2)
- NEU2 (neuraminidase 2)
- NEUROG3 (neurogenin 3)
- NPAS1 (neuronal PAS domain protein 1)
- NRSN2 (neurensin 2)
- NRTN (neurturin)
- PPP1R14B (protein phosphatase 1 regulatory inhibitor subunit 14B)
- PRKX (protein kinase cAMP-dependent X-linked catalytic subunit)
- RENBP (renin binding protein)
- RIPOR1 (RHO family interacting cell polarization regulator 1)
- RTN3 (reticulon 3)
- SKIC2 (SKI2 subunit of superkiller complex)
- TGFB2 (transforming growth factor beta 2)
- TGM2 (transglutaminase 2)
- TNFRSF11B (TNF receptor superfamily member 11b)
- XK (X-linked Kx blood group antigen, Kell and VPS13A binding protein)
- ZNF329 (zinc finger protein 329)

Down-regulated or lower (57):
ADGRE3 AMD1 APOC4 ARL1 ASGR2 ASH1L ASIC3 ATP8B4 ATRN BMP1 BRCA2 C6orf62 C7 CALR CASP3 CAT CCL5 CCNH CD320 CDC25A CHD9 CHI3L1 CNN3 CNOT4 COA1
CRISP3 CRK CRYBB1 CTTN DIAPH1 DKC1 DMAC2 EED EFCAB14 ESRRA FEZ2 FOLH1 GART GOLGB1 GUCY1A2 GYPA HS3ST3A1 IKBKB JMJD6 KYAT3 MYL9 PSMG1 RAB27A RAI14 RBM15B
RFX5 RPL39L SHB SNCA SRC TGFBR2 UBE3B
